# BAMBI

Organism: Homo sapiens
Source: Harmonizome dataset CM4AI KOLF21J CRISPRi Gene Perturbation Atlas
Set type: gene perturbation
Association: gene-gene perturbation associations by differential expression of gene A following perturbation of gene B
Measurement: gene expression by RNA-seq

BMP and activin membrane-bound inhibitor. This gene encodes a transmembrane glycoprotein related to the type I receptors of the transforming growth factor-beta (TGF-beta) family, whose members play important roles in signal transduction in many developmental and pathological processes. The encoded protein however is a pseudoreceptor, lacking an intracellular serine/threonine kinase domain required for signaling. Similar proteins in frog, mouse and zebrafish function as negative regulators of TGF-beta, which has led to the suggestion that the encoded protein may function to limit the signaling range of the TGF-beta family during early embryogenesis. [provided by RefSeq, Jul 2008] (NCBI Entrez Gene Database, 25805)

Increased expression (250):
SLC22A7, FOLR1, LBHD1, PCDHGA7, ANKS4B, CRYBA1, FAM131C, PENK, SEL1L2, LIPH, SULT2B1, CYP4A22, DNAH2, YY2, SUSD2, SPX, TMPRSS15, LAMP3, FOSB, MYPN, CCNI2, HAO2, CCNA1, KIF12, TMEM238L,
EFCAB12, TEKTIP1, VN1R1, CCDC198, PTH2, ESX1, ODAPH, YLPM1, GDNF, NEU4, ACP4, MINDY4B, FOXR1, OSR2, CTRL, PPBP, TM4SF5, KRT23, TM4SF20, SPINK1, PCDHGB3, AZGP1, NECTIN4, UMOD, NRROS,
TMC2, OR4D9, OVCH2, NELL1, MPP4, MAS1, LVRN, NMUR1, CPNE8-AS1, EPCIP, LGALS2, CORO6, ABCG5, ACTL7B, RGPD3, KCNE1, PSCA, OR7A17, MAGED4, PNLIPRP2, CFAP97D2, TMEM121, ZC3H11C, PROX2, SPDYC,
SLC12A3, CLDN14, KCNT1, CFAP45, TBX5, RUNX3, BDKRB1, SH3TC1, CCR7, S100B, SAMD15, TBX10, GATA6, PNLIPRP3, CSAG3, SDR16C5, MROH5, PRG3, ASIC3, STARD6, TPTE, BHLHA9, OVOL3, SIX3, SIX2,
PSPN, CD6, LY86, ZACN, CSRP3, CEMP1, FGF21, CFHR1, TBX22, DNMT3L, IL5, KCNAB3, TMEM236, TMEM235, UROC1, FCER2, CKM, SCN10A, PTPRH, VTN, LRRC46, F11, TDRD10, FAM177B, NIPAL4,
CPA4, GABRR3, DRD3, CRHR1, MS4A1, TEKT5, SCML4, ANKRD61, TMEM132D, AKR1B15, MR1, NOG, GRIN1, RAD51AP2, MAMDC4, HHLA2, CXCR5, SPATA31E1, SLC22A24, SPATA9, LRRC15, CLEC1A, MOBP, TYR, CNR2,
CLEC18B, SFTA2, C22orf31, GOLGA8Q, RIIAD1, LRRC24, SH2D1A, HIGD2B, BSPH1, AMN, FCRLB, DMRT2, SIGLEC11, SPHKAP, SLC36A3, KLHDC8A, VAV1, OR5B2, LY6G6C, ENTPD2, NLRP9, MMRN1, KCNJ15, GPR78, PRSS21,
PCDHGA11, FUT3, POTEF, STMND1, COL22A1, APOL3, APOL1, GALNT5, FAIM2, DNAH8, ADAM29, PADI3, DKK2, LRRC38, FOXP3, IFI16, LEP, PCDHGB4, GBA3, IER5L, TGM3, CHRNA10, LHX6, IL17REL, CNDP1,
GPR173, PADI2, ACBD4, HDAC11, CEP295, ZSCAN18, ANAPC5, CD47, USP46, PTCH2, KIF11, PCDHB2, SRSF8, MMD, COPB2, SEZ6L2, MYOCD, TMEM120B, HGS, SMTNL1, ST13, ZFP36, DOK5, MMS22L, SLF1,
PSMC3, VPS13A, NKD2, ATG9B, DEGS2, HFE, IRF7, UPK3B, EFNB1, USP12, TNS3, GALNT3, IQCE, MTSS1, MYBBP1A, TGIF2, THRB, TNFRSF21, FOXO4, MTMR1, MED22, ZNF304, RPF1, TSPYL2, RAD51D

Decreased expression (113):
- SOX21 (SRY-box transcription factor 21)
- SLC10A4 (solute carrier family 10 member 4)
- KRTDAP (keratinocyte differentiation associated protein)
- SMIM10 (small integral membrane protein 10)
- IL17C (interleukin 17C)
- NOTO (notochord homeobox)
- TRIM73 (tripartite motif containing 73)
- SFTPD (surfactant protein D)
- ANKRD7 (ankyrin repeat domain 7)
- TRPM5 (transient receptor potential cation channel subfamily M member 5)
- CLPSL1 (colipase like 1)
- MUSK (muscle associated receptor tyrosine kinase)
- ANKRD31 (ankyrin repeat domain 31)
- C20orf204 (chromosome 20 open reading frame 204)
- GIP (gastric inhibitory polypeptide)
- ZNF486 (zinc finger protein 486)
- SNPH (syntaphilin)
- C1orf146 (chromosome 1 open reading frame 146)
- PARP10 (poly(ADP-ribose) polymerase family member 10)
- PLK5 (polo like kinase 5 (inactive))
- FABP7 (fatty acid binding protein 7)
- NT5E (5'-nucleotidase ecto)
- OXT (oxytocin/neurophysin I prepropeptide)
- CHRNB2 (cholinergic receptor nicotinic beta 2 subunit)
- SERPINA10 (serpin family A member 10)
- FAM161B (FAM161 centrosomal protein B)
- ZNF23 (zinc finger protein 23)
- VSTM1 (V-set and transmembrane domain containing 1)
- MAMLD1 (mastermind like domain containing 1)
- NHLH1 (nescient helix-loop-helix 1)
- ZNF593 (zinc finger protein 593)
- FSHR (follicle stimulating hormone receptor)
- EPHA10 (EPH receptor A10)
- LIME1 (Lck interacting transmembrane adaptor 1)
- DERPC (DERPC proline and glycine rich nuclear protein)
- MLANA (melan-A)
- PRR4 (proline rich 4)
- SPACDR (sperm acrosome developmental regulator)
- IQCN (IQ motif containing N)
- OR4D1 (olfactory receptor family 4 subfamily D member 1)
- STRC (stereocilin)
- CLIC5 (CLIC family member 5)
- COMMD8 (COMM domain containing 8)
- ZNF233 (zinc finger protein 233)
- C15orf61 (chromosome 15 open reading frame 61)
- ARHGAP42 (Rho GTPase activating protein 42)
- SLC19A3 (solute carrier family 19 member 3)
- EIF5A (eukaryotic translation initiation factor 5A)
- AGTPBP1 (ATP/GTP binding carboxypeptidase 1)
- SALL4 (spalt like transcription factor 4)
- HEBP2 (heme binding protein 2)
- CALCB (calcitonin related polypeptide beta)
- SS18L2 (SS18 like 2)
- RMC1 (regulator of MON1-CCZ1)
- PARK7 (Parkinsonism associated deglycase)
- TAS2R20 (taste 2 receptor member 20)
- USP34 (ubiquitin specific peptidase 34)
- ADAMTS19 (ADAM metallopeptidase with thrombospondin type 1 motif 19)
- TRPM3 (transient receptor potential cation channel subfamily M member 3)
- USPL1 (ubiquitin specific peptidase like 1)
- NGEF (neuronal guanine nucleotide exchange factor)
- MMAA (metabolism of cobalamin associated A)
- G0S2 (G0/G1 switch 2)
- NPM1 (nucleophosmin 1)
- PKIB (cAMP-dependent protein kinase inhibitor beta)
- NAP1L5 (nucleosome assembly protein 1 like 5)
- EMILIN3 (elastin microfibril interfacer 3)
- HCN3 (hyperpolarization activated cyclic nucleotide gated potassium channel 3)
- ADAP2 (ArfGAP with dual PH domains 2)
- JMJD7 (jumonji domain containing 7)
- C2CD2 (C2 calcium dependent domain containing 2)
- HELB (DNA helicase B)
- ZNF491 (zinc finger protein 491)
- CRYZ (crystallin zeta)
- FNIP1 (folliculin interacting protein 1)
- FBXO28 (F-box protein 28)
- GHDC (GH3 domain containing)
- WDR72 (WD repeat domain 72)
- DGCR2 (DiGeorge syndrome critical region gene 2)
- PIGA (phosphatidylinositol glycan anchor biosynthesis class A)
- LPAR4 (lysophosphatidic acid receptor 4)
- E2F5 (E2F transcription factor 5)
- GPI (glucose-6-phosphate isomerase)
- NPY (neuropeptide Y)
- LIX1L (limb and CNS expressed 1 like)
- JAK3 (Janus kinase 3)
- CDC26 (cell division cycle 26)
- ZNF606 (zinc finger protein 606)
- MDH1 (malate dehydrogenase 1)
- ATXN3 (ataxin 3)
- NAA40 (N-alpha-acetyltransferase 40, NatD catalytic subunit)
- ZFP14 (ZFP14 zinc finger protein)
- EXOC6 (exocyst complex component 6)
- PNPLA5 (patatin like domain 5, triacylglycerol lipase)
- ZNF746 (zinc finger protein 746)
- ANXA3 (annexin A3)
- DGKE (diacylglycerol kinase epsilon)
- ATP6AP1 (ATPase H+ transporting accessory protein 1)
- OGFOD2 (2-oxoglutarate and iron dependent oxygenase domain containing 2)
- MFN2 (mitofusin 2)
- SCUBE2 (signal peptide, CUB domain and EGF like domain containing 2)
- LRRC4C (leucine rich repeat containing 4C)
- CNNM4 (cyclin and CBS domain divalent metal cation transport mediator 4)
- MICU2 (mitochondrial calcium uptake 2)
- SHF (Src homology 2 domain containing F)
- EFEMP2 (EGF-like fibulin extracellular matrix protein 2)
- CINP (cyclin dependent kinase 2 interacting protein)
- LMO3 (LIM domain only 3)
- ZNF429 (zinc finger protein 429)
- KATNBL1 (katanin regulatory subunit B1 like 1)
- COL9A3 (collagen type IX alpha 3 chain)
- FBXO34 (F-box protein 34)
- TIMM8B (translocase of inner mitochondrial membrane 8 homolog B)
